Organism: Homo sapiens
Source: BioGRID ORCS
Library: Brunello (human) (CRISPRn, knockout, Cas9)
Format: Pool, positive selection
Genes scored: 19115
Analysis: Log2 Fold Change (L2FC)
Hit criterion: Score.1 (Log2FC) > 0.0
Study: Baggen J (2021), PMID 33686287

Hits (2):
- TMEM106B (transmembrane protein 106B): Log2FC 3.79
- PIK3CA (phosphatidylinositol-4,5-bisphosphate 3-kinase catalytic subunit alpha): Log2FC 0.478

Screen: Increased resistance to virus in HuH-7, Virus: SARS-CoV-2 (Severe acute respiratory syndrome coronavirus 2) 2.5 MOI
The high stringency screen involved infecting cells to identify pro-viral host genes that confer resistance under strong selection when knocked out. These are indicated by a positive score for enrichment. (Supplementary Table 7)
Cells: HuH-7 (Hepatoma Cell Line)
Setup: Virus Exposure, 41 Days, Virus: SARS-CoV-2 (Severe acute respiratory syndrome coronavirus 2) 2.5 MOI
Phenotype: response to virus
